# BRD-K20141153_-666_A375_6.0_h_10.0_um

Organism: Homo sapiens
Source: Harmonizome dataset LINCS L1000 CMAP Signatures of Differentially Expressed Genes for Small Molecules
Set type: small molecule perturbation
Association: gene-small molecule associations by differential expression of gene following small molecule perturbation
Measurement: gene expression by L1000 assay

Increased expression (13):
- 1060P11.3
- ACP3 (acid phosphatase 3)
- AZGP1 (alpha-2-glycoprotein 1, zinc-binding)
- CCR2 (C-C motif chemokine receptor 2)
- CITED2 (Cbp/p300 interacting transactivator with ED-rich tail 2)
- CXCL9 (C-X-C motif chemokine ligand 9)
- HLA-DOB (major histocompatibility complex, class II, DO beta)
- LPAR6 (lysophosphatidic acid receptor 6)
- RCBTB2 (RCC1 and BTB domain containing protein 2)
- RTN1 (reticulon 1)
- TCF7L2 (transcription factor 7 like 2)
- TRIM2 (tripartite motif containing 2)
- WNT5A (Wnt family member 5A)

Decreased expression (16):
SLC26A2, CXCL14, EIF5A, DLC1, IFIT1, TENT5A, BCAT1, RGS4, LPL, SPATS2L, NUP62, CXCL8, QDPR, SORL1, HPGD, PTX3
